# CPC009 VCAP 24H-BRD-K82732294-10.0

Organism: Homo sapiens
Source: Enrichr library LINCS L1000 Chem Pert
Set type: genes differentially expressed after treatment with a drug or compound
Resource: https://clue.io/

Up-regulated or higher (254):
AASS, ABCA1, ABCB4, ACTB, ADAM11, ADCY2, ADCYAP1, ADH5, AICDA, AK2, ALDOB, ALOX5AP, AMACR, AMT, AMZ2, ANGPTL2, ANK1, ANKRA2, ANKRD12, ANKRD17, ANP32A, ANXA2P1, AP3S2, APEH, APOBEC3G,
APOE, APPBP2, ARHGAP33, ARHGEF3, ARID5B, ARPC4, ASIC2, ASMT, ASMTL-AS1, ATAD2, ATP11B, ATP5MJ, ATP8A1, AVEN, B9D2, BABAM2, BET1, BHLHE40, BLCAP, BMP3, BMP7, BNC2, BTN2A3P, BTN3A2, BTN3A3,
C11ORF48, C11orf71, C12orf43, C2CD5, C2orf42, C2orf68, C2orf72, C5, C6orf15, CA14, CACNA1I, CACNG4, CACNG5, CACTIN, CALCA, CALM1, CALU, CALY, CANT1, CAPN1, CAPRIN1, CASKIN2, CBLL1, CCDC25, CCDC59,
CCDC6, CCL25, CCL5, CCNA2, CCR3, CCR9, CD24, CD55, CD81, CDC25B, CDH15, CDHR1, CEBPD, CELA2B, CELF3, CEP104, CEP72, CEP97, CETN1, CFAP410, CFH, CHD4, CLN3, CLN5, COPZ2,
COX16, CPT1A, CRABP1, CRCP, CREB1, CRIM1, CSN3, CT62, CTTN, CXCL9, CYBB, DCAF10, DCLK1, DDX49, DERA, DICER1, DLGAP4, DMAC2L, DNAH6, DNAH9, DPM2, DPP3, DPYSL3, DUT, DYNC1LI1,
ECHS1, EDEM2, EDEM3, EGOT, EHMT1, ENTPD6, ENTREP3, EP300, EPS8, ERGIC3, ERLIN1, ESR1, ESYT1, ETV2, EYA1, F13B, FAM53C, FASN, FBL, FDFT1, FOSL2, FRS2, GAPDH, GARRE1, GBE1,
GLP2R, GOLGA1, GRIK1, GRM1, GTF2E2, H4C3, HADHA, HBB, HCG4B, HDAC6, HEG1, HHEX, HIGD1B, HIGD2A, HLF, HNF4A, HNF4G, HNRNPA3, HSD17B11, HSP90B1, HSPH1, ICAM2, IQGAP1, ITGA2, ITGB3,
ITGB5, JUN, KAT7, KHDRBS3, KLF3-AS1, KLF9, LAP3, LILRB3, LOXL1, LSM14A, LYRM1, MAGEB2, MAIP1, MAPKBP1, MELK, MVB12B, MYLK, NOX4, NPBWR2, NPEPL1, NPHP4, NPY, NQO2, NR2F6, NTRK2,
NUDT7, NUP62, OTULINL, P4HTM, PKP3, PLXNA1, PMP22, PMPCA, PNLIPRP2, POLD4, PPID, PPIL2, PPP1R14B, PRCP, PRKAG2, PSMC6, PSRC1, PTGDR, PTK2B, PUDP, RABL6, RAC2, RAD50, RBM15B, RETREG2,
RGS5, RHOV, RPA1, RPL18, RSRP1, SLC35F6, SMC1A, SMIM8, SOX11, SPACA9, SPAG7, ST3GAL6, ST8SIA3, STK10, STX1A, SYNGR3, TAF1A, TBKBP1, TERF2IP, TMEM258, TMEM50B, TMEM97, TP53, TPI1, TRAPPC3,
TRIM13, TSEN2, TWF2, ZNF586

Down-regulated or lower (144):
ARHGAP11A, PVALB, ETV5, GNA11, MAPKAPK2, KDSR, AKTIP, COX5B, ERBB2, EYA2, YRDC, EFCAB14, GRIA3, CES1, AGER, LOC100508797, BCL7A, IRF5, ACSL5, KCNJ12, PARM1, L1CAM, ATXN10, CAPNS1, IFT74,
ZNF10, CLEC5A, APAF1, ANKHD1, GGA2, DCAF6, LRRC41, AFF1, MYL9, ATXN2L, HS6ST1, CD8A, MTCL1, HSPA1A, CYP2C9, LSR, FTSJ1, PLXND1, ART3, IGFALS, CPNE3, PTK2, CMPK1, ACKR4, CD27,
GPR135, ETF1, CACNG1, IFT122, ADAM5, EFHC1, APOE, TEDC2, CDC5L, FN3K, LHFPL6, ANGPTL4, CHST3, CADM3, IKBKB, GAS7, BCL6, KYAT3, DPT, KIF22, DUSP4, GZMK, CDK1, GARS1, DICER1,
ELK1, KDM3B, NR2E3, PTPRF, H2AC6, CTSE, GOLGA8A, ALDH6A1, COBLL1, ADGRA2, CD24, NPY6RP, GTF2E1, IGSF3, DENND3, EID1, CNOT4, INTS3, FXYD7, GGT1, DNAJC15, CCDC30, CDK19, ATP8B2, GJA4,
KRT31, FOLH1, CETN3, ACOX1, LRIT1, NUS1P3, TRAM2, BCAT1, ARMC1, BLMH, SEC63, ZMYM2, ANAPC5, LOX, NPR1, YKT6, KCND2, AGGF1, IDH1, PAICS, HSD17B2, AUH, TGFBR2, COPB2, GABRQ,
HMBS, ACAT2, CD86, SMNDC1, H2AC4, LINC01565, KCNJ13, APOOL, CABIN1, ITGB4, RECK, ANXA2P3, NUP210, B4GALT7, CHRNA2, AMD1, TOX4, ACOT7, DUSP3
